Organism: Homo sapiens
Source: Enrichr library LINCS L1000 Chem Pert
Set type: genes differentially expressed after treatment with a drug or compound
Resource: https://clue.io/

Up-regulated or higher (45):
GPX2, AKR1C2, AHNAK2, FN1, FDFT1, AKR1B10, PLCB4, SIK1, P4HA1, ATP2B1, TGFBI, HSPA6, SQSTM1, PEG10, ALDOC, IFI6, NQO1, HMOX1, MSMO1, SLC7A11, BHLHE40, CD55, POR, SPP1, KCNMA1,
CYP51A1, AKR1C1, MYO1B, FOLR1, C3, GPNMB, DHCR24, INSIG1, LDLR, IL1R1, COMP, LYZ, DPP4, HMGCS1, SGK1, MOXD1, SQLE, STXBP1, SPON1, NEDD9

Down-regulated or lower (34):
- ARHGDIB (Rho GDP dissociation inhibitor beta)
- AXIN1 (axin 1)
- BASP1 (brain abundant membrane attached signal protein 1)
- C2CD2 (C2 calcium dependent domain containing 2)
- CDC25A (cell division cycle 25A)
- CRABP1 (cellular retinoic acid binding protein 1)
- CXCL13 (C-X-C motif chemokine ligand 13)
- GRB14 (growth factor receptor bound protein 14)
- ICAM2 (intercellular adhesion molecule 2)
- ID1 (inhibitor of DNA binding 1)
- IGHD (immunoglobulin heavy constant delta)
- IGHM (immunoglobulin heavy constant mu)
- IGKC (immunoglobulin kappa constant)
- IGKV1-5 (immunoglobulin kappa variable 1-5)
- IGL (immunoglobulin lambda locus)
- IGLJ3 (immunoglobulin lambda joining 3)
- JADE2 (jade family PHD finger 2)
- JCHAIN (joining chain of multimeric IgA and IgM)
- LMO2 (LIM domain only 2)
- MCM10 (minichromosome maintenance 10 replication initiation factor)
- MYBL2 (MYB proto-oncogene like 2)
- NPY1R (neuropeptide Y receptor Y1)
- PLAC8 (placenta associated 8)
- POLE2 (DNA polymerase epsilon 2, accessory subunit)
- RAC2 (Rac family small GTPase 2)
- S100A9 (S100 calcium binding protein A9)
- SEPHS1 (selenophosphate synthetase 1)
- SESN1 (sestrin 1)
- SHCBP1 (SHC binding and spindle associated 1)
- SORBS3 (sorbin and SH3 domain containing 3)
- SPC25 (SPC25 component of NDC80 kinetochore complex)
- TFDP1 (transcription factor Dp-1)
- TMEM176B (transmembrane protein 176B)
- USP6NL (USP6 N-terminal like)

Set: LJP005 A375 24H-NU-7441-3.33
